# MAP2K2 knockdown 96h PC3

Organism: Homo sapiens
Source: Enrichr library L1000 Kinase and GPCR Perturbations
Set type: genes differentially expressed after knockdown, knockout, mutation or overexpression of the named gene
Resource: https://clue.io/

Up-regulated or higher (300):
DLX4 CCDC82 PIK3CG SPATA31F2P POU5F1P4 NOL10 CDADC1 TRGV5 TIAL1 KIAA0408 KCNJ14 GM2A KIR3DL1 AKAP5 MED7 ZNF571 KCNK7 ZNF614 ID2B NIPAL3 TAF1B HRH4 TCP10L3 PPP6R1 GRM3
ZNF250 MROH9 LOC57399 DLG5 FAM182B CEMP1 IKBKG SRD5A3 ETV2 BAHD1 FLJ20712 PHC3 ADAM3A ARID3A EPHB4 RNPS1 SLC9A7 PSG3 SPATA31C2 CMPK1 NUDT7 H2BC11 PDE11A PHF8 ADCY10
PTTG2 DPY19L1 SP3P ADRA1A ZNF576 SPAST MED4 SMNDC1 LOC729164 HTR7P1 CD58 GRIK2 TAF7L ZNF135 PSG11 FAM106A HYDIN ZNF174 PKD1L1-AS1 LOC100506571 USP49 PCDHA2 DCAF13 BLZF1 DDI2
PFDN6 NEU2 PGGT1B CNPPD1 CHRNB4 MLNR MASP1 AFDN-DT DDR1-DT MAP2K5 CTDP1 CDK3 NPY2R RACK1 PRDM10 PURG RAP1B KIR2DL1 OR7C1 STK38 GRIA3 PSG2 MRPS12 FAM13C CEACAM21
CACNA1B RARB ZNF16 MT2A ZNF345 KIAA1654 ATP2B3 KCNMB3 AMELX MMP16 SLC44A1 LINC01558 CDK13 SOX30 SEC14L4 SCIN EXTL1 IMPG1 LOC100287590 DDX28 IKZF1 CTAGE1 FBXO4 CCDC186 ZNF154
MANEA OPA3 H3-4 MINDY2 ZBTB7C HABP4 BRMS1 EXOSC1 B3GAT3 ZNF236 PSMB1 GLRA1 SLC25A6 MTNAP1 RBMXL2 CYP2R1 NAG18 SCN8A NASP MIP MAU2 ANP32A-IT1 GPR37 ACTR8 H2AC4
GPBP1L1 PVT1 ZNF137P CILK1 ENTPD7 GFRA2 GK2 ZNF613 GBX2 HNF4A LCOR GDAP2 PSG1 CHRNA4 FBXO11 EXOC7 PYY TLX2 IRGC GARNL3 ZNF14 SIGLEC8 PLCH2 FASLG KPNA5
TBC1D22B LUZP2 CRYGD TRMT44 MAG ATP13A1 AP4S1 DKFZP547G183 CYSLTR1 IFT74 MGC4859 RAD21L1 S1PR5 GNRH1 ZNF235 ADAMTS20 TP53AIP1 GRM6 FETUB EIF1 NACA4P CCDC121 SYCP1 YY1 CFAP68
IFNA2 MACO1 HOXD9 KIR2DS1 MYNN NDUFAF7 ZPR1P1 DCC MCF2 FOXO4 ADARB2 RHD PCDH11X ZFR2 OLAH CHAT GPRC5C PPEF1 TMEM144 SHH LOC100287483 TMEM63A FBXW4P1 ATP1B3 ZNF207
GOLGA8G RBM34 IFNA4 SLC35F5 OR7E19P NEUROG2 ABCA4 SMAD6 KRT37 PTGDR NDUFAF5 PDCL CRYBA1 TLE4 GIPR NUS1P3 DMRT1 STAT2 AMBRA1 SP2 KIR3DS1 OR2B6 WDR47 LOC257152 ZNF157
ZNF493 PDGFB PEX16 IFNA16 DBF4B KLF17P1 WRNIP1 ELAC1 HCN4 KRT19P2 TJAP1 PCDHGA11 CMKLR2 ZFP2 KIR2DL3 NEUROG3 GRK1 CCKAR TRPC5 LINC00588 FLJ13224 USP53 HSD17B10 DIAPH2-AS1 GYPE
TBX4 CNOT4 USP2 BTBD7 FAM215A APAF1 GNL3LP1 SUMO2 FGF18 GRIK4 FAM204A ZNF44 MFAP3L ATG12 LILRP2 MUSK BRAF FKBPL HIF1AN SCAI RSF1 CSN1S1 ZSCAN12 GJA9 BTF3P11

Down-regulated or lower (300):
ABCC9, ABCD1, ADAMTS8, ADCK2, ADCYAP1, ADGRB1, ADM2, ADPRH, AGMAT, ALDOA, AMHR2, ANP32CP, AP3D1, APBA3, APOBEC2, ARFIP2, ARHGEF38, ARL6IP4, ARR3, ASB4, ASIC1, ASXL1, ATP1B4, ATP8B3, AVPR1A,
BCAN, BIN3-IT1, BOK, BRD7P3, BTG4, BTNL2, C10orf95, C2CD2L, C3orf36, CA5A, CACNB1, CALY, CAMK2A, CAMK2B, CAMKV, CAPN10, CAPN6, CAV3, CBL, CCDC71, CCDC87, CCNK, CCR4, CDK5R1, CDKL2,
CDKN2A-AS1, CDON, CDX2, CEP250, CEP41, CFAP74, CHRND, CIB2, CITED1, CLCN2, CNDP2, COQ6, CPNE7, CROCC, CROCCP3, CRTC1, CRYGC, CUL9, DELEC1, DKFZP434A062, DLD, DLEC1, DLGAP2, DNAH3, DNAI1,
DNM1, DPP6, DRC3, DTNB, DUSP22, EEF2KMT, EFCC1, EFNB3, ENOPH1, ENTPD6, FAM135A, FAM153A, FBXO21, FBXO40, FBXW10B, FGF23, FKBP3, FLRT1, FOXE3, FOXN3-AS2, FUT6, GABRQ, GAD2, GDF2, GFRA4,
GGTLC2, GHSR, GIT2, GJA8, GJB4, GJC2, GNRHR, GPR12, GPR135, GPR21, GPRIN2, GRIK5, GRIN1, GRM2, GRM8, GSTA3, H2BC13, HAT1, HAUS5, HCG9, HDAC6, HFE, HIF3A, HLA-DOA, HMX1,
HNRNPA2B1, HOXA6, HR44, HTR4, IBA57, IDI2-AS1, IFNA7, IGHG1, IL22RA1, IL9, INHBC, INKA2, IRS4, JPH2, KCNA10, KCNA2, KCNAB3, KCNC4, KCNJ9, KCNMB2, KHDRBS2, KIR3DX1, KLF15, KLHL22, KRT85,
KRTAP1-3, KSR1, LETM1, LGALS13, LHCGR, LMO1, LOC100128640, LOC100131298, LOC79015, LOXL3, LZTS1, MAP3K10, MAP3K19, MAS1, MBOAT7, MIR622, MOGAT2, MSH4, MTMR7, MTRF1L, MTSS2, MYEF2, MYF6, MYH8, MYLK3,
MYO3A, NAALADL1, NDOR1, NDUFC1, NEK9, NEU3, NOD1, NPY6RP, NT5M, OAZ3, OCM2, ODAD2, OR12D2, OR1F2P, OR1G1, OR2F1, OR2S2, PACC1, PACS1, PARL, PAX4, PBOV1, PCDHB1, PCDHGB5, PCIF1,
PCSK2, PFKFB4, PGRMC1, PIGL, PIWIL2, PKNOX2, PMFBP1, PMS2P4, PNLIPRP2, POT1, PPIA, PPP1R12B, PPP1R3A, PRPH2, PRPS1L1, PRR14L, PRRG3, PRSS53, PTPRN, PYGM, RAP1GAP, RASGRF1, RASSF8, RBBP9, RBMY2FP,
REEP2, REG1CP, RFX1, RGS10, RGS12, RGS6, RHO, RITA1, RLBP1, ROBO4, RPA3, RPL34, RPS28, RPS3A, RRH, RTL10, RUNX2, SAMD4B, SCAND2P, SEMA4G, SFSWAP, SGCA, SLC45A2, SLC5A5, SLC8A1,
SLC9A3, SLIT1, SMIM2, SOS2, SOX14, SPAM1, SPINT3, SRPK3, STARD8, STRN, STUB1, SYP, TACR1, TAPT1, TAS2R13, TAS2R4, TBC1D22A, TBCD, TEX261, THPO, TIMM9, TLE6, TMEM212, TNFRSF25, TNK1,
TOP3A, TPSD1, TPT1, TRIM48, TRIO, TRPV5, TUBA1B, TUBA8, TUBGCP2, UBC, UBE4A, UNC45A, VIPR2, VPS16, VWA7, WASHC5, WNT6, WNT8B, XYLB, YY2, ZNF221, ZNF324B, ZNF343, ZNF556, ZSWIM1
